LJP006 MDAMB231 24H-saracatinib-1.11
Homo sapiens, Enrichr library LINCS L1000 Chem Pert

Set type: genes differentially expressed after treatment with a drug or compound
Resource: https://clue.io/

Up-regulated or higher (54):
VEGFA HP GLRX SERPINA1 CYP51A1 RBP4 DHCR7 FOXO4 MLPH TUBA1A SQLE DHCR24 LPIN1 MMD FDFT1 GABRE YPEL5 MMP1 CXCL8 MSMO1 DDIT4 NEAT1 FGG DUSP4 HMGCR
ME1 FADS2 SLC7A11 SCD AGR2 DLK1 TOX3 LDLR MEGF9 ARL4C DNAJB9 IDS FGF13 USP6NL HBP1 CFB SFTPB INSIG1 KDM5D FOLR1 PROM1 HMGCS1 ALDOC ETV1 DDX3Y
IDI1 CST1 CST4 CYB5A

Down-regulated or lower (21):
- SERPINE1 (serpin family E member 1)
- SMC1A (structural maintenance of chromosomes 1A)
- STAG3 (STAG3 cohesin complex component)
- ISG15 (ISG15 ubiquitin like modifier)
- FOXG1 (forkhead box G1)
- CPE (carboxypeptidase E)
- RAI14 (retinoic acid induced 14)
- FAS (Fas cell surface death receptor)
- HOMER1 (homer scaffold protein 1)
- KCTD12 (potassium channel tetramerization domain containing 12)
- TEAD4 (TEA domain transcription factor 4)
- USP7 (ubiquitin specific peptidase 7)
- HERC5 (HECT and RLD domain containing E3 ubiquitin protein ligase 5)
- TPM1 (tropomyosin 1)
- CA2 (carbonic anhydrase 2)
- POLE2 (DNA polymerase epsilon 2, accessory subunit)
- RFC2 (replication factor C subunit 2)
- CSRP2 (cysteine and glycine rich protein 2)
- ZMAT3 (zinc finger matrin-type 3)
- EMX2 (empty spiracles homeobox 2)
- PARP2 (poly(ADP-ribose) polymerase 2)
